Set: CPC013 PC3 24H-s1452-10.0
Species: Homo sapiens
Database: Enrichr library LINCS L1000 Chem Pert
Set type: genes differentially expressed after treatment with a drug or compound
Resource: https://clue.io/

Up-regulated or higher (37):
- AKT3 (AKT serine/threonine kinase 3)
- CREM (cAMP responsive element modulator)
- SGF29 (SAGA complex associated factor 29)
- GYS1 (glycogen synthase 1)
- ATP9B (ATPase phospholipid transporting 9B)
- AQP1 (aquaporin 1 (Colton blood group))
- CROCC (ciliary rootlet coiled-coil, rootletin)
- EMC7 (ER membrane protein complex subunit 7)
- SMC1A (structural maintenance of chromosomes 1A)
- GPAA1 (glycosylphosphatidylinositol anchor attachment 1)
- C5 (complement C5)
- CLDN7 (claudin 7)
- BCR (BCR activator of RhoGEF and GTPase)
- CHRNG (cholinergic receptor nicotinic gamma subunit)
- PMPCA (peptidase, mitochondrial processing subunit alpha)
- COL1A1 (collagen type I alpha 1 chain)
- APOE (apolipoprotein E)
- GATA3 (GATA binding protein 3)
- ERG (ETS transcription factor ERG)
- GOLGB1 (golgin B1)
- RPN1 (ribophorin I)
- PTK2B (protein tyrosine kinase 2 beta)
- EHD1 (EH domain containing 1)
- AIMP2 (aminoacyl tRNA synthetase complex interacting multifunctional protein 2)
- MAIP1 (matrix AAA peptidase interacting protein 1)
- EPOR (erythropoietin receptor)
- DAP (death associated protein)
- BLCAP (BLCAP apoptosis inducing factor)
- ADH5 (alcohol dehydrogenase 5 (class III), chi polypeptide)
- DSG2 (desmoglein 2)
- HCG4B (HLA complex group 4B)
- ATP1A1 (ATPase Na+/K+ transporting subunit alpha 1)
- DSP (desmoplakin)
- CUEDC1 (CUE domain containing 1)
- CBFA2T2 (CBFA2/RUNX1 partner transcriptional co-repressor 2)
- IGHA1 (immunoglobulin heavy constant alpha 1)
- PHKB (phosphorylase kinase regulatory subunit beta)

Down-regulated or lower (35):
- AMD1 (adenosylmethionine decarboxylase 1)
- ANKRD12 (ankyrin repeat domain 12)
- BCL6 (BCL6 transcription repressor)
- ITCH (itchy E3 ubiquitin protein ligase)
- CCDC92 (coiled-coil domain containing 92)
- NPAS2 (neuronal PAS domain protein 2)
- PAFAH1B3 (platelet activating factor acetylhydrolase 1b catalytic subunit 3)
- MLEC (malectin)
- DPF2 (double PHD fingers 2)
- DTNA (dystrobrevin alpha)
- IFNA14 (interferon alpha 14)
- CDC16 (cell division cycle 16)
- ACTB (actin beta)
- CALY (calcyon neuron specific vesicular protein)
- TCF12 (transcription factor 12)
- HAVCR1 (hepatitis A virus cellular receptor 1)
- DUSP3 (dual specificity phosphatase 3)
- LHCGR (luteinizing hormone/choriogonadotropin receptor)
- NPHP4 (nephrocystin 4)
- KCND3 (potassium voltage-gated channel subfamily D member 3)
- HUNK (hormonally up-regulated Neu-associated kinase)
- PPIA (peptidylprolyl isomerase A)
- BCAR3 (BCAR3 adaptor protein, NSP family member)
- ASF1A (anti-silencing function 1A histone chaperone)
- FOLH1 (folate hydrolase 1)
- TRAM2 (translocation associated membrane protein 2)
- CTNNAL1 (catenin alpha like 1)
- PPFIBP2 (PPFIB scaffold protein 2)
- NCR3 (natural cytotoxicity triggering receptor 3)
- YRDC (yrdC N6-threonylcarbamoyltransferase domain containing)
- FXYD3 (FXYD domain containing ion transport regulator 3)
- ID4 (inhibitor of DNA binding 4)
- HUS1 (HUS1 checkpoint clamp component)
- FERMT2 (FERM domain containing kindlin 2)
- CES3 (carboxylesterase 3)
